Set: Levobupivacaine (hydrochloride)_SW 1271
Species: Homo sapiens
Database: Harmonizome dataset Tahoe Therapeutics Tahoe 100M Perturbation Atlas
Description: Levobupivacaine (hydrochloride) perturbation in SW 1271 cell line (Tahoe Therapeutics)
Set type: drug perturbation
Association: gene-drug perturbation associations by differential expression of gene following drug perturbation
Measurement: gene expression by RNA-seq

Increased expression (100):
- FNDC3B (fibronectin type III domain containing 3B)
- NAV2 (neuron navigator 2)
- MACF1 (microtubule actin crosslinking factor 1)
- MYH9 (myosin heavy chain 9)
- TRIO (trio Rho guanine nucleotide exchange factor)
- PALM2AKAP2 (PALM2 and AKAP2 fusion)
- DSCAM (DS cell adhesion molecule)
- NUP58 (nucleoporin 58)
- ERRFI1 (ERBB receptor feedback inhibitor 1)
- HNRNPA2B1 (heterogeneous nuclear ribonucleoprotein A2/B1)
- ITGB1 (integrin subunit beta 1)
- TAS2R14 (taste 2 receptor member 14)
- UBE2E2 (ubiquitin conjugating enzyme E2 E2)
- ZFAND3 (zinc finger AN1-type containing 3)
- MSN (moesin)
- BIRC3 (baculoviral IAP repeat containing 3)
- AGAP1 (ArfGAP with GTPase domain, ankyrin repeat and PH domain 1)
- SF3B1 (splicing factor 3b subunit 1)
- FLNB (filamin B)
- PBX3 (PBX homeobox 3)
- DYNC1H1 (dynein cytoplasmic 1 heavy chain 1)
- IGFBP3 (insulin like growth factor binding protein 3)
- CEP250 (centrosomal protein 250)
- EEF2 (eukaryotic translation elongation factor 2)
- RAD51B (RAD51 paralog B)
- PRELID2 (PRELI domain containing 2)
- ANKRD36 (ankyrin repeat domain 36)
- DNER (delta/notch like EGF repeat containing)
- GBE1 (1,4-alpha-glucan branching enzyme 1)
- PYGL (glycogen phosphorylase L)
- HSP90AB1 (heat shock protein 90 alpha family class B member 1)
- ATXN1 (ataxin 1)
- KCNMA1 (potassium calcium-activated channel subfamily M alpha 1)
- ABL1 (ABL proto-oncogene 1, non-receptor tyrosine kinase)
- MAPKAP1 (MAPK associated protein 1)
- DYNC2I1 (dynein 2 intermediate chain 1)
- HUWE1 (HECT, UBA and WWE domain containing E3 ubiquitin protein ligase 1)
- NBAS (NBAS subunit of NRZ tethering complex)
- ATP13A3 (ATPase 13A3)
- NCEH1 (neutral cholesterol ester hydrolase 1)
- OSMR (oncostatin M receptor)
- HSPA8 (heat shock protein family A (Hsp70) member 8)
- CAPRIN2 (caprin family member 2)
- ASXL2 (ASXL transcriptional regulator 2)
- MAP3K5 (mitogen-activated protein kinase kinase kinase 5)
- MYOF (myoferlin)
- UACA (uveal autoantigen with coiled-coil domains and ankyrin repeats)
- DST (dystonin)
- LRRFIP1 (LRR binding FLII interacting protein 1)
- SNX14 (sorting nexin 14)
- UBR5 (ubiquitin protein ligase E3 component n-recognin 5)
- ZNF292 (zinc finger protein 292)
- PAN3 (poly(A) specific ribonuclease subunit PAN3)
- ZFC3H1 (zinc finger C3H1-type containing)
- ARHGEF12 (Rho guanine nucleotide exchange factor 12)
- ACTR3 (actin related protein 3)
- RACK1 (receptor for activated C kinase 1)
- PRKCE (protein kinase C epsilon)
- CUL4B (cullin 4B)
- MCL1 (MCL1 apoptosis regulator, BCL2 family member)
- FMN1 (formin 1)
- SNX13 (sorting nexin 13)
- TTC28 (tetratricopeptide repeat domain 28)
- ASAP1 (ArfGAP with SH3 domain, ankyrin repeat and PH domain 1)
- GSK3B (glycogen synthase kinase 3 beta)
- UBE2O (ubiquitin conjugating enzyme E2 O)
- PTBP3 (polypyrimidine tract binding protein 3)
- SNRNP200 (small nuclear ribonucleoprotein U5 subunit 200)
- MBD5 (methyl-CpG binding domain protein 5)
- IMMP2L (inner mitochondrial membrane peptidase subunit 2)
- PRSS23 (serine protease 23)
- PTPN14 (protein tyrosine phosphatase non-receptor type 14)
- DOCK1 (dedicator of cytokinesis 1)
- NGLY1 (N-glycanase 1)
- DDX5 (DEAD-box helicase 5)
- SEPTIN2 (septin 2)
- KTN1 (kinectin 1)
- PPP4R4 (protein phosphatase 4 regulatory subunit 4)
- HNRNPU (heterogeneous nuclear ribonucleoprotein U)
- VPS13A (vacuolar protein sorting 13 homolog A)
- SIPA1L3 (signal induced proliferation associated 1 like 3)
- RANBP2 (RAN binding protein 2)
- FOXJ3 (forkhead box J3)
- ATP2B1 (ATPase plasma membrane Ca2+ transporting 1)
- AURKA (aurora kinase A)
- TARDBP (TAR DNA binding protein)
- SEPTIN9 (septin 9)
- DOCK5 (dedicator of cytokinesis 5)
- ASCC3 (activating signal cointegrator 1 complex subunit 3)
- TPM3 (tropomyosin 3)
- KDM5A (lysine demethylase 5A)
- TBC1D5 (TBC1 domain family member 5)
- ETS1 (ETS proto-oncogene 1, transcription factor)
- ARRDC3 (arrestin domain containing 3)
- RALGAPA2 (Ral GTPase activating protein catalytic subunit alpha 2)
- VCL (vinculin)
- RNF145 (ring finger protein 145)
- ANP32A (acidic nuclear phosphoprotein 32 family member A)
- ATM (ATM serine/threonine kinase)
- THSD4 (thrombospondin type 1 domain containing 4)

Decreased expression (100):
GAPDH, VIM, HSP90B1, TPT1, GNAS, RPLP1, SQSTM1, GOLGA4, RPS8, TAF1D, EIF1, RPS13, RPL12, PTMA, TMSB10, HMGA1, RPLP0, RPS23, PNRC1, SETD5, BRAF, RPS6, FTL, RPL32, RPLP2,
AKAP9, EGR1, ADIPOR2, HSP90AA1, HNRNPR, AP3B1, CCNI, RPS11, RPL30, SMC4, AP2B1, SETX, RAB7A, RPS29, ANXA2, RPS19, ARIH1, RPL35A, POLR2A, ANXA1, RPL36, RTN3, TP53, RPL31, RPS16,
RPL35, SRRM1, RPL4, IFITM3, RPS14, ATP1B3, ZC3H12B, IARS1, NPR2, EIF2S2, RPL11, SLC2A3, MORF4L2, ZC3H12C, CMTM6, NIN, ARHGEF28, RASAL2, NFE2L2, TUBB4B, TMEM263, SH3KBP1, RPL34, BSG, EPAS1,
ARF1, ANKHD1, HLA-C, PFN1, ARPC2, SEPTIN7, CENPP, ITGA5, CBFA2T2, CCND1, HMGB1, RPS20, RPS3, SREK1, PSMD1, FKBP10, BLM, MAP3K2, PPP2R5C, NFKBIA, RPS21, MED13, NAMPT, EIF4A1, TUBA1B
